# BRD-A62809825_-666_A375_6.0_h_10.0_um

Organism: Homo sapiens
Source: Harmonizome dataset LINCS L1000 CMAP Signatures of Differentially Expressed Genes for Small Molecules
Set type: small molecule perturbation
Association: gene-small molecule associations by differential expression of gene following small molecule perturbation
Measurement: gene expression by L1000 assay

Increased expression (7):
1060P11.3, ARHGAP29, CALR, GLRX, HERPUD1, SEL1L, TES

Decreased expression (5):
- NTS (neurotensin)
- SPRY2 (sprouty RTK signaling antagonist 2)
- PHB1 (prohibitin 1)
- UNG (uracil DNA glycosylase)
- TUBB6 (tubulin beta 6 class V)
